Organism: Homo sapiens
Source: Harmonizome dataset LINCS L1000 CMAP Signatures of Differentially Expressed Genes for Small Molecules
Set type: small molecule perturbation
Association: gene-small molecule associations by differential expression of gene following small molecule perturbation
Measurement: gene expression by L1000 assay

Increased expression (62):
1060P11.3, ADIRF, AGTR1, AMIGO2, ANXA4, AQP9, AREG, ATRX, AZGP1, BCL2L1, CASP1, CD52, CDC42BPA, CDC42EP3, CES1, CFD, CLU, CSRP1, CTBP2, CTSS, DDX17, DESI2, DKK3, EFNB2, EPAS1,
FHL1, FPR1, G0S2, GARS1, GAS6, GNG11, GSTM3, HOXC10, MACROD1, MAGI2, MDK, MMP7, MYBL1, NIBAN1, NRIP1, PAIP1, PCK1, PTN, QPCT, QPRT, RBP4, RECQL, RTN1, STC2, TAX1BP3,
TBL1X, TBX3, TFAP2A, TOX3, TPR, TRA2A, TRPS1, TXNIP, WDR45, ZBTB20, ZIC1, ZNF12

Decreased expression (74):
ABI1 ABLIM1 ACLY APEX1 AQP3 ARF4 ARL6IP5 CA12 CCNC CLIC4 CXCL1 CYB561 DLD DRC9 EAPP ELP1 ENOPH1 ENPP2 FABP5 FAM3C FASTKD5 GDI2 GLRX GLRX3 GNAS
GRSF1 GSTA4 HHEX HMGN1 HNRNPDL HSP90B1 HSPD1 HSPE1 ID2 ID3 LOC100505650 MYC OXA1L PDIA6 PLA2G2A PPIF PSPH RAB14 RAB1A RAB4A RAN RCHY1 RHOA SCP2 SDHB
SELENOT SERPINB3 SERPINB4 SERPINE1 SET SLC1A1 SLC39A6 SLPI SPATS2L SPINK5 SRSF9 SUB1 SYNGR2 SYPL1 TCERG1 TFRC TM2D1 TMED10 TMED2 TMEM47 UBE2A UBE2E3 VAPB VDAC1

Gene list: BRD-K14920963_ERYTHROSINE SODIUM_VCAP_24.0_h_10.0_um
